Organism: Homo sapiens
Source: Harmonizome dataset NIBR DRUG-seq U2OS MoA Box Gene Expression Profiles
Set type: drug perturbation
Association: gene-drug perturbation associations by differential expression of gene following drug perturbation
Measurement: gene expression by RNA-seq

Increased expression (23):
- CST3 (cystatin C)
- RPS16 (ribosomal protein S16)
- PPDPF (pancreatic progenitor cell differentiation and proliferation factor)
- TIMM8B (translocase of inner mitochondrial membrane 8 homolog B)
- SNU13 (small nuclear ribonucleoprotein 13)
- RPS18 (ribosomal protein S18)
- RPS11 (ribosomal protein S11)
- UBC (ubiquitin C)
- TGFB1I1 (transforming growth factor beta 1 induced transcript 1)
- RRP9 (ribosomal RNA processing 9, U3 small nucleolar RNA binding protein)
- TNNT1 (troponin T1, slow skeletal type)
- CDC20 (cell division cycle 20)
- TPM2 (tropomyosin 2)
- RPP21 (ribonuclease P subunit p21)
- GNG5 (G protein subunit gamma 5)
- DENND10 (DENN domain containing 10)
- RNASEH2C (ribonuclease H2 subunit C)
- PRRX2 (paired related homeobox 2)
- GSTP1 (glutathione S-transferase pi 1)
- MYL2 (myosin light chain 2)
- CORO1C (coronin 1C)
- LSMEM1 (leucine rich single-pass membrane protein 1)
- CD59 (CD59 molecule (CD59 blood group))

Decreased expression (11):
- USP28 (ubiquitin specific peptidase 28)
- RARS2 (arginyl-tRNA synthetase 2, mitochondrial)
- ARF6 (ARF GTPase 6)
- TPI1 (triosephosphate isomerase 1)
- ATMIN (ATM interactor)
- ZNF207 (zinc finger protein 207)
- CUTA (cutA divalent cation tolerance homolog)
- EIF3L (eukaryotic translation initiation factor 3 subunit L)
- CAPZA1 (capping actin protein of muscle Z-line subunit alpha 1)
- HRNR (hornerin)
- PRAME (PRAME nuclear receptor transcriptional regulator)

Set: CA-60-RU13_0.01uM
Dose=0.01uM (Novartis)
